Organism: Homo sapiens
Source: Harmonizome dataset NIBR DRUG-seq U2OS MoA Box Gene Expression Profiles
Set type: drug perturbation
Association: gene-drug perturbation associations by differential expression of gene following drug perturbation
Measurement: gene expression by RNA-seq

Increased expression (12):
- CYP24A1 (cytochrome P450 family 24 subfamily A member 1)
- EIF4EBP1 (eukaryotic translation initiation factor 4E binding protein 1)
- DDIT4 (DNA damage inducible transcript 4)
- SNX8 (sorting nexin 8)
- RPL19 (ribosomal protein L19)
- ID3 (inhibitor of DNA binding 3)
- RPL12 (ribosomal protein L12)
- UPP1 (uridine phosphorylase 1)
- TRIB3 (tribbles pseudokinase 3)
- RPS18 (ribosomal protein S18)
- NME1 (NME/NM23 nucleoside diphosphate kinase 1)
- FAU (FAU ubiquitin like and ribosomal protein S30 fusion)

Decreased expression (4):
- REXO2 (RNA exonuclease 2)
- TRIM3 (tripartite motif containing 3)
- KRT75 (keratin 75)
- GSN (gelsolin)

Set: AA-07-FZ97_1uM
Dose=1uM, Calcitriol, CYP27B1 metabolite targeting VDR, CYP27B1 (Novartis, 5280453)
Link: https://pubchem.ncbi.nlm.nih.gov/compound/5280453
